Organism: Homo sapiens
Source: Harmonizome dataset Tahoe Therapeutics Tahoe 100M Perturbation Atlas
Set type: drug perturbation
Association: gene-drug perturbation associations by differential expression of gene following drug perturbation
Measurement: gene expression by RNA-seq

Increased expression (100):
- NRP1 (neuropilin 1)
- PHLDA1 (pleckstrin homology like domain family A member 1)
- TMEM156 (transmembrane protein 156)
- ATP2B1 (ATPase plasma membrane Ca2+ transporting 1)
- EXT1 (exostosin glycosyltransferase 1)
- PITPNC1 (phosphatidylinositol transfer protein cytoplasmic 1)
- NR3C1 (nuclear receptor subfamily 3 group C member 1)
- CRIM1 (cysteine rich transmembrane BMP regulator 1)
- NRIP1 (nuclear receptor interacting protein 1)
- ASPH (aspartate beta-hydroxylase)
- CD55 (CD55 molecule (Cromer blood group))
- DCBLD2 (discoidin, CUB and LCCL domain containing 2)
- TFPI (tissue factor pathway inhibitor)
- WWTR1 (WW domain containing transcription regulator 1)
- FNDC3B (fibronectin type III domain containing 3B)
- NPAS2 (neuronal PAS domain protein 2)
- APLP2 (amyloid beta precursor like protein 2)
- AKAP12 (A-kinase anchoring protein 12)
- VEGFC (vascular endothelial growth factor C)
- GPCPD1 (glycerophosphocholine phosphodiesterase 1)
- EPS8 (EGFR pathway substrate 8, signaling adaptor)
- NTN4 (netrin 4)
- TBC1D8 (TBC1 domain family member 8)
- SVIL (supervillin)
- DOCK5 (dedicator of cytokinesis 5)
- HIVEP2 (HIVEP zinc finger 2)
- FNDC3A (fibronectin type III domain containing 3A)
- PTK2 (protein tyrosine kinase 2)
- ELL2 (elongation factor for RNA polymerase II 2)
- RASAL2 (RAS protein activator like 2)
- MCTP2 (multiple C2 and transmembrane domain containing 2)
- SEPTIN9 (septin 9)
- RICTOR (RPTOR independent companion of MTOR complex 2)
- RAB10 (RAB10, member RAS oncogene family)
- WNK1 (WNK lysine deficient protein kinase 1)
- LTBP1 (latent transforming growth factor beta binding protein 1)
- ANKRD28 (ankyrin repeat domain 28)
- PALLD (palladin, cytoskeletal associated protein)
- ITGA3 (integrin subunit alpha 3)
- AREG (amphiregulin)
- DUSP5 (dual specificity phosphatase 5)
- ESYT2 (extended synaptotagmin 2)
- RNF145 (ring finger protein 145)
- MBNL1 (muscleblind like splicing regulator 1)
- RUNX1 (RUNX family transcription factor 1)
- HIPK2 (homeodomain interacting protein kinase 2)
- SIK3 (SIK family kinase 3)
- EGFR (epidermal growth factor receptor)
- ATP2B4 (ATPase plasma membrane Ca2+ transporting 4)
- CAB39 (calcium binding protein 39)
- ABCA1 (ATP binding cassette subfamily A member 1)
- DPY19L1 (dpy-19 like C-mannosyltransferase 1)
- SLC38A2 (solute carrier family 38 member 2)
- KMT2E (lysine methyltransferase 2E (inactive))
- PDLIM5 (PDZ and LIM domain 5)
- ITGA1 (integrin subunit alpha 1)
- GBE1 (1,4-alpha-glucan branching enzyme 1)
- SMAD3 (SMAD family member 3)
- TANC2 (tetratricopeptide repeat, ankyrin repeat and coiled-coil containing 2)
- ERBIN (erbb2 interacting protein)
- CPEB2 (cytoplasmic polyadenylation element binding protein 2)
- PPFIBP1 (PPFIB scaffold protein 1)
- CD109 (CD109 molecule)
- PHC2 (polyhomeotic homolog 2)
- ZSWIM6 (zinc finger SWIM-type containing 6)
- GALNT2 (polypeptide N-acetylgalactosaminyltransferase 2)
- ZC3H12C (zinc finger CCCH-type containing 12C)
- IGF2BP2 (insulin like growth factor 2 mRNA binding protein 2)
- CTNNB1 (catenin beta 1)
- RBMS1 (RNA binding motif single stranded interacting protein 1)
- LIMCH1 (LIM and calponin homology domains 1)
- SAMD4A (sterile alpha motif domain containing 4A)
- NHS (NHS actin remodeling regulator)
- OSMR (oncostatin M receptor)
- MMAB (metabolism of cobalamin associated B)
- STAT3 (signal transducer and activator of transcription 3)
- ZNRF1 (zinc and ring finger 1)
- ATXN1 (ataxin 1)
- MED13 (mediator complex subunit 13)
- RAB31 (RAB31, member RAS oncogene family)
- ZNF638 (zinc finger protein 638)
- ETNK1 (ethanolamine kinase 1)
- SPRED2 (sprouty related EVH1 domain containing 2)
- HERC4 (HECT and RLD domain containing E3 ubiquitin protein ligase 4)
- SIRT1 (sirtuin 1)
- ETS1 (ETS proto-oncogene 1, transcription factor)
- DUSP16 (dual specificity phosphatase 16)
- USP12 (ubiquitin specific peptidase 12)
- PCBP2 (poly(rC) binding protein 2)
- MSN (moesin)
- FOSL2 (FOS like 2, AP-1 transcription factor subunit)
- CSNK1A1 (casein kinase 1 alpha 1)
- RTN4 (reticulon 4)
- ITGB5 (integrin subunit beta 5)
- SPSB1 (splA/ryanodine receptor domain and SOCS box containing 1)
- KLF7 (KLF transcription factor 7)
- TMEM165 (transmembrane protein 165)
- AOPEP (aminopeptidase O (putative))
- KIAA1217 (KIAA1217)
- FHL2 (four and a half LIM domains 2)

Decreased expression (100):
PTGS2, FN1, CYP1B1, HSPA5, NRG1, PTMA, GAPDH, SQSTM1, CANX, HSP90B1, HLA-B, TMSB10, TPT1, TMSB4X, S100A6, FTH1, CALR, RPS24, NAMPT, SLC5A3, SCD, RPL26, ARL6IP1, SOD2, HNRNPH1,
HNRNPA2B1, CALU, TMEM263, NPM1, IER3, KDM3A, IRF2BP2, SYT1, GNAS, CXCL8, RAB1A, HDLBP, AEBP2, RACK1, ARID4B, POLR2A, CALM2, RABGEF1, ATP1B1, LRRC23, RAD21, SERPINE2, H1-0, RPL12, RPS27A,
P4HB, AHNAK2, TNS3, RPL31, KDM5B, FAM20C, P4HA2, RPS3, HLA-A, TFPI2, SPDYA, MKI67, RPS19, CENPF, TAS2R14, RPL37A, RPL34, MT2A, GLIS3, GFPT1, IFRD1, RRBP1, APP, RPL35A, RPLP1,
RPS29, IRAK3, LCORL, ZNF217, RPS25, PARP14, HSP90AB1, SOX5, DDX5, CADM1, SPAG9, PDIA4, RPH3AL, RPL11, AP3B1, SKP1, FBXO32, LMNA, ARF1, AHRR, MBD5, FTL, RPL38, RBM39, RPS12

Gene list: Lenalidomide (hemihydrate)_SW 900
Lenalidomide (hemihydrate) perturbation in SW 900 cell line (Tahoe Therapeutics)
